Organism: Rattus norvegicus
Source: Enrichr library DrugMatrix
Set type: genes differentially expressed in rat or human cells and tissues after a compound
Resource: https://ntp.niehs.nih.gov/drugmatrix/

Up-regulated or higher (341):
Slc19a1 Rpl29 Ndufb10 Fkbp5 Acads Mcrip2 Cd74 Spop Psma4 Os9 Alad Bsg Timm17a Rps11 Klk1b3 Htra1 Cryab Nr1h4 Cela1 Prcc Hcfc1r1 Ctsh Fahd2a Dao Sod1
Tpcn1 PTHR1 Mrpl18 Igfbp3 Sparc Tmem150a Dio1 Eci3 Sgta Ap2m1 Aspg Prodh1 Gchfr Dpp7 Acp5 Gda Slc22a1 Calm3 Aldh16a1 Eps8l2 Plpp2 Tpt1 Sertad1 Psme2 Tbca
Rnaset2 Dynll2 Taldo1 Tgm2 G0s2 Isoc2b RT1-Da Suclg1 Pnpla2 Retsat RT1-DMb Atp6v0b Psmd12 Slc27a2 RGD1561181 Snrpb Fgf9 Mgll Idh3g Tmed9 Sult1a1 Slc35b4 Ldha Slc6a8 Ehhadh
Nlrp6 S100a1 Unc45a Ndufs7 C1qc Cnppd1 Igfbp5 Spp1 Tff3 Mpnd Rpl23 Egln1 Ca2 Trir Xylb Eif3g Acly Ndufv2 Cyb5a Atp6v1h Tsc22d4 Gars1 Ctss Chchd3 Anpep
Slc22a12 Rexo2 Folr1 Trappc6a Fxyd2 Tns1 Msrb1 Txndc15 Dpm2 Slc25a25 Prelid1 Cox7b Eif4e2 Hspa5 Txnip Psmc2 Rps19 Tubb4b Cops2 Cdv3l1 Atp5f1d Agxt2 Pdzk1ip1 Rho Rack1
Haao Wdr12 Diaph1 Fam120a Nupr1 Psmc4 Tst Slc7a7 Mxd4 Kdelr1 Rpl39 Lrpprc Ndufb7 Atp5mf Dnlz Plbd2 Adtrp Nat8f3 Mpst Gadd45a Rtl8a Espn Tcp1 RGD1565889 Arf5
Baz1b Mrps35 Tsc22d1 Fh Jagn1 Csad Sephs1 Slc7a12 Eef2 Kars1 Rab24 Dnajc3 Triobp Nit2 Akt1 Dcxr Cpa3 Prph Rida Enpep Pex5 Mrpl16 Rps15 Bola1 Npepl1
Klc4 Ddit4l Ephx2 Man2c1 Hpn Slc25a3 Tarbp2 Tmem14c Sccpdh Rpsa Bap1 Chchd4 Pop5 Mif Tprg1l Tyrobp Grpel1 Slc25a33 Prodh2 Rbis Oxa1l Ndrg1 Apoe Fbp1 Mrps25
Lamp1 Dpys Pgls Rps6 Creg1 Papss1 Gpx2 Tuba1b Med25 Rab11fip5 Gamt Spcs3 Pmpca Nherf1 C5h1orf210 Mtarc2 Wbp1l Cpsf3 Timm13 Atp13a1 Ppp1cc Krt7 Cbs Ahcy Smpd1
Isyna1 Ssna1 Acaa2 Trim28 Osgin1 Slc22a18 Rpl6 Napa Galnt11 Gramd1b Popdc2 Clk4 Atp6ap2 Slc6a18 Mrps12 Abcc4 Timm10 Kmt2b Cisd3 Herpud1 Cfl1 Rbp1 Ethe1 Nr1h3 Eif4a1
Nlgn2 Ptpa Gnao1 Tmem51 Copb2 Tmlhe Samm50 Mesd Rab17 Dus1l Cope Prdx2 Slc48a1 Ezr Fhl1 Sft2d1 Psmb3 Stard10 Cox5a Immt Gpx3 Sdf4 Rab11a Decr1 Mrps7
Prxl2b Exosc4 Cuta Gsta2 Use1 Pgk1 Pbld1 Hexa Mtmr10 Glyatl2 Cox7a2l C1qa Cyb561 Myh9 Slc22a2 Micos10 Scnm1 Bri3 Iah1 Dusp11 Nedd4l Dohh Sdhb Khk Cops4
Acaa1b Rpl10a Slc3a2 Fbl Selenbp1 Atp5mc3 Ip6k1 RGD1564906 Chkb Snrpel1 Akap17a Src Psme4 Vkorc1 Atp5po Rpl10 Macrod1 Edf1 Ndel1 Son Dnpep Capg Emc10 Churc1 Swi5
Scn1b Pitpnb Tmem252 Chst10 Slu7 Gldc Ldhal1 Gstp1 Prss8 Slc37a4 Scoc G6pc1 Mrps23 Nudt16l1 Gstm1 Gsta3

Down-regulated or lower (259):
Asic3, Lamtor2, Bzw1, Gnpnat1, Galm, Arl6ip5, Pabir1, LOC494529, HIAT1, Plau, Gdi2, Pcbp1, Cryz, Dst, Slco1a8, Cd63, Adss2, Sfr1, Lias, Hao2, S100a16, Perp, Pfdn5, Hnrnpk, H1f0,
Mtch2, Dock8, Anp32e, Cxcl12, Hdac6, Nfib, Tmed7, Ybx3, Cdc42, Ccz1, Ddx50, Cyp2e1, Itm2c, Ghdc, Shmt2, G3bp2, Dlc1, Pccb, Aldh6a1, Palm2akap2, Pecr, Btbd1, Sub1, Plekhb2, Tgoln2,
Tmem50a, Kgd4, Acsl4, Manba, Nek7, Nptn, Lyplal1, Ranbp9, Wdr1, Bkgd, Lrp2, Mrps5, Cltrn, Slc35b3, Rhot1, Hibadh, Pnrc1, Auh, Phb2, Cdk11bl1, Btf3, Lamp2, Wdr11, Vegfa, Pttg1ip,
Rrp7a, Acadl, Ddx6, Umod, Ankmy2, Ammecr1l, Sostdc1, Pgap6, Ibsp, Ndufb11, Sdcbp, Rbpms2, Tpm4, Tceal8, Acss2, Tspan3, Tsen34, Hbs1l, Atp5f1c, Epcam, Psat1, Larp4b, Fth1, Cpt1a, Cisd1,
Abi1, Tmed2, Cox14, Rps8, Cstb, Pacc1, Cotl1, Acy1, Cycs, Snx5, Plod2, Ciapin1, Baat, Gatm, Id2, Gclc, Kiaa1191, Pole4, Hadh, Mpc1, Vps51, Katnbl1, Abhd8, Ndufb8, Ugdh,
Kdelr2, Tm9sf2, Rpl32, Cul3, Ankrd13c, Faap24, RGD1565157, C18h18orf32, Fbxo9, Sert1, Mdh2, Zfp36l1, Gucy1b2, Coa5, Rab29, Rpp14, Nid2, Psma6, Selenoh, Igsf11, Glod5, Ythdf3, Nptxr, Tnc, Upb1,
Ndufs2, Lage3, Dstn, Pnrc2, Hdip1, Uqcrc2, Dnaja2, Atp1b1, Uqcrh, Gbe1, Selenop, Rps17, Kcna2, Maf, Akr7a3, Ube2z, Trappc2, Rita1, Gclm, Egf, Smad5, Tmem256, Vamp2, Atp5f1a, Kank1,
Dlg1, Arf4, Ccn2, Ube2b, Slc38a2, Cdh1, Trnt1, Slc3a1, Txn1, Tln2, Ptgds, Ndufa3, Cth, Fundc1, Rnf10, Fmo3, LOC685548, Mrfap1, Cct2, Aadat, Pah, Mat2b, Chpt1, Clp1, Acta2,
Canx, LOC690109, Rab5if, Anapc5, Abhd17c, Luc7l2, Dusp7, Eef1b2, Atp6v1a, Pck1, Snw1, Selenof, Thada, Rin2, Pum2, Ncbp1, Cdc50a, Ei24, Prdx1, Vdac2, Rraga, Pgcka1, Cdc5l, Rpl35a, Pts,
Atp6v1c1, Hsbp1, Timm23, Hspe1, Serpini2, Slc7a9, Sypl1, Inmt, Ubl3, Ccni, Yrdc, Hspa8, Vps29, Vamp4, Marchf6, Cdo1, Hnrnpm, Nap1l4, Gstt3, Nrep, Ermp1, Sar1b, Secisbp2l, Glul, Uba3,
Ptcd3, Tceal9, Tmem11, Eif2s2, Cs, Ceacam9, LOC302085, Ivns1abp, Comt

Gene set: Loxoprofen-18 mg/kg in Corn Oil-Rat-Kidney-0.25d
